Organism: Mus musculus
Source: Enrichr library RNAseq Automatic GEO Signatures Mouse
Set type: genes differentially expressed between conditions of a GEO RNA-seq study

Up-regulated or higher (250):
Apoc3, Cmah, Vdr, Hmgcs1, Hes2, Dmtn, Dhrs11, Suox, Hsd3b4, Mvd, Ca14, Kl, Macrod2, Dcxr, Acss2, Dhtkd1, Vwce, Slc6a13, Slc35a3, Fah, Mmab, Aifm3, Aadac, Spp2, Dhfr,
Slc16a9, Ace2, Gatm, Chrna4, Ak4, Galnt11, Nadsyn1, Tln2, Xylt1, Cyp27a1, Rgl1, Sfxn2, Adhfe1, Fbxo40, Shmt2, Acp6, Acmsd, Acad11, Slc25a42, Slc16a4, Cyp2j5, Kcnj16, Prxl2b, Slc51a, Anpep,
Slc28a1, Gna14, Nox4, D630023F18Rik, Dpp4, Fitm1, Cryl1, Gjb2, Nepn, Mep1b, P3h2, Pck1, Adtrp, Arl6ip1, Ace, Slc5a8, Mgat3, Gcnt1, Sema3b, Tmem267, Prok1, Mpv17l, Enpp6, Pyroxd2, Lrpap1,
Qdpr, Gpm6a, Acsm3, Prss8, Adamts15, Slc2a12, Cym, Fn3k, Map7, B3galt5, Sord, Gm11992, Map3k15, Bdh1, Ranbp3l, Asah2, Nat8f1, Pdzd2, Acox3, Sfrp1, Gpc4, Hpn, Prodh2, Osbp2, Mdh1,
Tcea3, Fbp1, Slc5a11, Cpeb3, Lzts3, Pgap6, Slc22a28, Rdh16, Insig1, Aldob, Ush1c, Reep6, Csad, Pm20d1, Slc34a1, Dhrs3, Rab11fip4, Aspa, Upb1, Mcur1, Acot11, Cela1, Aqp1, Slc23a1, Aacs,
Decr2, Slc37a4, Atp4a, Isoc2a, RP23-414I24.11, Tmem64, Slc25a11, Sectm1b, Ell3, Gm2a, Mansc4, Bkgd, Susd3, Pde9a, Slc67a1, Vnn1, Pecr, Pah, Hlf, Ca4, Acbd4, Tspan3, Abat, Slc22a2, Dnajc6,
Miox, Ces1f, Khk, Pipox, Akr1c21, Slc39a5, Gcdh, Ptprd, Bsnd, Pank1, Slc35f1, Pdk2, Ascc1, Nus1, Akr1c14, Aqp11, Chrdl1, Ttr, Aadat, Cyp2e1, Acnat1, B3galnt1, Thnsl2, Acy1, G6pc1,
Acox2, Bmp7, Them7, Nrxn2, Slc22a22, Ces1d, Esrra, Snx29, Cyp4a31, Enpp2, Ankrd13c, F5, Lrp4, Gstm4, Slc30a2, Tmem25, GM21967, Stradb, Nccrp1, Slc25a10, Scn4b, Mpst, C1qtnf3, Mgam, Slc7a9,
Pth1r, Ces1e, Slc46a3, Reps2, Trim63, Armh4, Fabp3, Gk, Naprt, Tef, Coq8a, Cmbl, Hsd3b8, Ephx2, Phkb, Slc6a20b, Slc2a5, Ass1, Tst, Slc12a1, Cyp2d9, Kcnj1, Hykk, Slc22a1, Paqr9,
Slc22a8, Stard4, Nsdhl, Dnajc12, Fam151a, Sema4g, Fads2, Per3, Dlg2, Srr, Sult1c2, Abhd3, Ugt8a, Tmt1a, Rab3il1, Zfand1, Amdhd2, Fut9, Slc19a3, Acy3, Slc22a30, Ptger3, Aldh6a1, Igfals, Folr1

Down-regulated or lower (250):
Cep170 Spaca6 Il4ra Entpd1 Slc35e4 Npc1 Pvr Pinx1 Rrp12 Pip5k1a Nup188 Slc7a1 Hgsnat Pdlim7 Sacs Lama5 Mical2 Phlda3 Serinc2 Pgm1 Thbd Bcl2l1 Ppp2r1b Zbtb38 Txnrd1
Prr13 Rbpms Chrnb1 Chd9 Inf2 Eif4ebp1 Rras2 Adamtsl4 Jam2 Fstl1 Tlcd3a Acta2 Mlkl Ssh3 Eaf1 Miga1 RP24-560O24.2 Ippk Runx1 Phc2 Rdh11 Eepd1 2410002F23Rik 1810055G02Rik Rhoj
Ctxn3 Gpat3 Tuba1c Ehd2 Rock2 Capn2 Sh2d5 Itpkc Phldb1 Kdm1a Cavin3 Sphk1 Cnbd2 Micall1 Cars1 Taf4b Nras St3gal1 Myc Gprc5a Nt5dc3 Acot9 Baz1a Tex10 Cryab
Fgd3 Tubb2a Gnl2 Prkab2 Anxa1 Utp4 Astn2 Specc1 Uck2 Hdac7 Enc1 Sav1 Pgs1 Tmem45a Plin4 Ifrd1 E2f4 Rbfox2 Angptl4 Raph1 Sf3b3 Serpina3m Ypel2 Tnfrsf22 Krt18
Cdc42ep4 Rnh1 Klhl21 Noc4l Bin1 Asns Kansl2 Fhl3 Bak1 Baiap2l1 Zpr1 Sema7a Klc1 Arg2 Adamts12 Igf2bp2 Fosl1 Bcar1 Saa3 Zmat3 Sdad1 Spsb1 Spred3 Eif2ak4 Fndc4
Plin2 Rras Csnk1e Myo9b Xdh Tmbim1 Dlgap4 Frzb Znrf1 Ttc39b Blcap Gsta4 Rasl12 Ddx21 Lrrc32 Ampd3 Tbrg1 Pum3 Inava Dusp5 Zfp598 Brms1 Rab3gap2 Zyx Zcchc9
Tbce Ggta1 Kctd5 Smox Rrp7a Mast4 Ptpn23 Zdhhc18 Pear1 Zfand2a Gml2 Pprc1 Ccdc86 Lsg1 Slc2a1 Tead1 Ier5 Src Gm15280 Itga5 Ahnak Slc39a14 Atp6v0a1 Lamc1 Tnfrsf23
Medag G6pdx Urb2 Naa25 Cdkn1a Cldn3 Prkci Ctsd Zbed6 Abl2 Tgif1 Ppl Tmem252 Adm Spryd3 Utp14a Dock5 Sertad1 Susd1 Rin1 Adam12 Ybx3 Peak1 Gch1 Ppp1r15a
Krt5 Mt1 Rhbdf2 Ptpn12 Limk1 Asb6 Stam2 Itga3 Map3k6 Tpm2 Cd68 Taldo1 Ttpal Chka Tcaf1 Slc39a6 Pkp2 Vopp1 Gm5799 Wdr75 Plekhg2 Mcam Pxdc1 Las1l Gar1
Vps37b B4galnt1 Lrrfip2 Akap12 Tsr1 Btg2 Ric8a Dph2 Nbl1 Map4k4 Ercc1 Rps6ka4 Sack1g Acer2 Ppan Cep85 Atosb Cobl Ell Ngf Aen Plat Camk2b Srxn1 Slc12a4

Gene set: G-Csfr C5 Warm Iri GSE152972 3
Study: GSE152972
